Set: Regulating Interleukin-2 Engineered Clamps GSE64713 3
Species: Homo sapiens
Database: Enrichr library RNAseq Automatic GEO Signatures Human
Study: GSE64713
Set type: genes differentially expressed between conditions of a GEO RNA-seq study

Up-regulated or higher (250):
RP11-216N14.7, TTC39B, CEP170P1, RNF157, KNDC1, CD24, SOCS1, SPATA6, CFL1P1, FAM86HP, NOMO3, IL2RA, AGGF1P2, RP11-619A10.1, RPS3AP6, RSAD2, HMGB1P39, CCL4, ADAM32, ITGA6, RP11-274E7.2, DDX60L, RP11-475I24.9, OSBPL3, LGALS4,
PTGER2, DHRS3, CYP1A1, CX3CR1, AC026150.6, PIM1, CH507-9B2.9, WHAMMP2, CTD-3074O7.11, RP11-434D12.1, AC068533.7, RASA2, RASD1, PTPN4, MYBL1, HEMK1, TFPI, FLT3LG, CHD7, ZDHHC14, SAMD12, MCL1, IHO1, SLC4A10, ADAM1B,
BZW1P2, RNF144A, PDCD6IPP2, TRPM2, MEF2B, SFMBT2, CISH, TBC1D3D, TNFSF8, CTSH, NAMPTP1, SAMHD1, POC1B, DPP4, TIPARP, LA16C-431H6.6, CTC-359D24.3, MEST, ABC7-42404400C24.1, IFNG, PRRG3, RSU1P1, GTF2IRD2P1, MAPKAPK3, SUMO1P3,
PHLDA1, ACSM2A, SAG, NIBAN2, DCDC1, TNC, BCL2L1, RGPD5, CCL3, YARS1, PAK6, BGLAP, NPHP3-ACAD11, TOMM20P2, CMAHP, ME1, HAPLN3, MPRIPP1, GNPTAB, RASGRF2, AC107983.4, CCR2, KLRD1, GNG8, HPGD,
VLDLR, FAM47E-STBD1, CHP2, EPB41L4A, LNX1, MAL, EPB41L5, CTSC, LRRN3, COX6A1P2, RP11-1280N14.3, CCR1, TNFSF12, ECEL1, TNFRSF10A, MMP25, F2RL3, SPDYE11, CHN2, OPN3, MROH7, SOCS2, STARD4, RTN4RL1, LEPR,
RP11-618P17.4, ANKRD20A3P, ZNF681, RP11-1415C14.3, TRIM74, SETBP1, PTGDR, TRAPPC13, COLEC12, CD209, RCAN2, FAM86C1P, RPS4XP16, CDKN2B, TIMD4, ABCB6, CDRT4, CCND2, MB21D2, SLC4A4, SLC39A10, RP11-23J18.1, ETS2, CGAS, CDH6,
PMCH, C3orf18, LAYN, SLC16A10, DDX43, CH17-264B6.4, OR13I1P, GCNT4, NPIPP1, UBE2SP1, RP11-402G3.3, JUND, CA6, NEDD9, DUSP6, CRIM1, TSPAN15, DOCK10, CR2, B3GALT2, CDK6, ATP8B4, SULT1B1, LTB, TNF,
PIK3R5, NPIPB11, MCOLN3, FCGR3A, EOMES, RP4-614O4.11, LGI1, HAVCR2, ATP8B1, LANCL3, KIAA0408, NPIPB6, FCGR3B, AHR, AC026348.1, RP11-438J1.1, AC009487.6, SMPD3, ZBTB32, HYKK, CD55, UTS2B, GBP5, ZNF675, FGF23,
CERKL, OSM, ENOX1, CTD-2287O16.1, RP11-894J14.5, IL23R, EIF5A2, FCRLB, KAT2B, RP11-1094M14.8, ELN, SPDYE2, CITED4, RP11-274B21.12, IGF1, LMOD3, NDUFAF8, ID2, BCL2, BORCS7-ASMT, STN1, NUTM2A, ZNF624, CASP10, XBP1,
PTGIS, PLXNC1, DACT3, RP11-463D19.2, GGT5, AP003419.11, STX3, SPRY1, BTBD8, CTD-2369P2.10, MORF4L1P1, CCR6, DCBLD2, RP11-140L24.4, CSMD3, HIC1, MIOX, CEACAM1, KCNJ15, S100PBP, RP11-402J7.2, MRO, GZMA, CLDN7, CHML

Down-regulated or lower (250):
ABCG1, AC002398.9, AC007192.4, AC008268.2, AC010468.1, AC021021.1, AC097374.2, AC105052.1, AC145212.1, AC145212.2, ADCY3, ADGRE1, AIM2, AKAP12, AL365273.1, AL513122.2, ALDH3A1, ALOX5AP, ALPK2, ANK1, ANKH, APOBEC3B, AQP3, ARG2, ARHGEF40,
ARID5B, ARSG, ASMT, AURKB, B4GALNT4, BCAN, BCL2L12, BCL6, BCRP3, BMERB1, BMP1, BMS1P15, BTNL8, BUB1B-PAK6, C10orf105, C1QL1, CABLES1, CARD9, CAVIN1, CAVIN3, CD22, CD4, CDH1, CFAP73, CHGB,
CLSTN3, CLU, CNBD2, CNN2P1, CNN2P4, COL1A1, COL6A3, CPM, CRLF2, CTD-2545G14.7, CTD-3138B18.4, CTSA, DAPK1, DAPK2, DDI2, DDIT4, DDX11L2, DDX3Y, DGCR5, DGKI, DPYSL4, DUSP16, EEF1GP1, EEPD1, EMC9,
EPAS1, EPHB3, ERN1, ETFB, ETHE1, F5, FAAH2, FAM110C, FAM131C, FAM167A, FAM185BP, FHL2, FLG, FO538757.1, FPGT-TNNI3K, FTCD, FZD2, GAB2, GAPDHP62, GATA3, GCHFR, GGT1, GOLGA2P7, H2AC20, H2BC5,
H3C12, HCG4B, HCG4P7, HIP1, HMGB1P5, HNRNPA1P10, HNRNPA1P35, HRH1, HSPB1, HTATSF1P2, HTRA1, ICAM4, IGF2, IGLV2-14, IL3RA, IL9R, ITGB4, KCNC3, KCNK5, KDM5D, KIR2DS2, KIR3DL1, LAMB3, LGMN, LIG1,
LIME1, LIPC, LLNLF-173C4.2, LMCD1, LOC102724560, LRRC43, MAP3K6, MCHR1, MED12L, MEF2C, METTL27, MGST2, MICAL2, MYL9, MYO1D, MYO7A, MYOF, MYOM1, MYOM2, NAPRT, NCAPH, NFIA, NMB, NME4, NPIPB9,
NPM2, NPTXR, NRGN, NRN1, OAS1, OSBP2, OXCT2P1, P2RX1, PALD1, PAX5, PCGF2, PDZK1, PGAM1P5, PHKA1P1, PIGO, PKD1P5, PLAAT4, PLB1, PLIN2, PNMA6A, PNMA8B, PPFIBP1, PPP1R26, PRDX2, PRKY,
PRRG2, PTPRN2, RAB36, RGL1, RGPD1, RGPD6, RMI2, RNASE4, RP1-317E23.6, RP11-1415C14.4, RP11-20I23.3, RP11-212P7.1, RP11-215A21.2, RP11-371A22.1, RP11-371E8.4, RP11-388B24.4, RP11-468E2.2, RP11-540D14.8, RP11-566K11.2, RP11-727A23.1, RP11-727F15.14, RP11-958N24.2, RP11-98J23.2, RP4-539M6.19, RP4-765C7.2,
RPL13P12, RPL23AP65, RPL3P2, RPL41P2, RPS2P46, RPS4XP22, RPS4Y1, RUBCNL, RUMY2, RUMY4, RYR1, SELP, SESN2, SLC18A2, SLC25A5P1, SLC27A5, SLC9A9, SNHG33, SPDYE10, SPI1, SPINK2, SPSB1, ST6GALNAC2, STING1, SUGT1P3,
SYS1-DBNDD2, TBC1D3C, TCAF2P1, TDRD9, TEKT4P2, TENT5C, TGIF2-RAB5IF, TIMP1, TK1, TMEM63C, TNS1, TRO, TUFT1, TXLNGY, UCP3, UNC93B1, USP9Y, UTY, VDR, WNT10A, WWC3, ZFY, ZNF322P1, ZNF541, ZNF683
